BRD-K14599588
Homo sapiens, Harmonizome dataset LINCS L1000 CMAP Chemical Perturbation Consensus Signatures

Set type: small molecule perturbation
Association: gene-small molecule associations by differential expression of gene following small molecule perturbation
Measurement: gene expression by L1000 assay

Increased expression (201):
VGLL3, ATXN1, RPS10, IL15, HAND1, IFI44, FAM30A, MAB21L2, IL21R, MINDY2, MAVS, LMO7, SGMS1, HTRA2, SULF1, FLRT2, JCAD, LMCD1, STK3, GLT8D1, FNBP1, ITGAV, DCAF6, NEDD9, ELOC,
CDKN2B, ATP2A2, EXOC6B, TXNL4B, GRAMD2B, DOK4, EPS15, PCDHA2, RIMBP2, SORL1, REEP1, ADAM12, AOPEP, CALD1, PIK3R1, CETN3, CDKN2A, FKTN, MRPL33, IL32, VPS13B, PIK3C2A, MYT1L, COL5A1, LTA,
PKIA, RDH11, SERTAD3, ST6GALNAC5, PSG4, COPS5, MRPS28, SLC9D1, CYP3A4, CASP7, AKAP11, GTF2F2, FOXN3, TSLIG3A, RAD17, E2F8, MN1, AGGF1, BBS7, RFTN1, YTHDF3, WRN, GGPS1, CXCL9, OAS3,
FBRS, AMACR, TNFAIP3, LRRC32, MKKS, RHBG, NBN, PSG7, IFI44L, PSG2, CXCL10, SPIN1, SYCP1, ELF2, PLA2G4C, HLTF, PHF7, FNDC3A, OSR2, MYO9B, CDH11, GNRH1, ARID4B, TRIM5, STAT1,
SH3PXD2A, DDX60, EHBP1, DPP4, SEM1, POLR3B, SERPINA10, HTR1E, GLS, MMD, IQSEC1, RBCK1, ANXA6, EBI3, ATP8A1, C1orf105, H2AZ2, LGALS14, CEP162, UIMC1, SULT2A1, CRNKL1, TMOD1, NEK7, DDX1,
MYOZ2, CMAHP, SLC18A1, UBR5, LUM, EMC2, MED4, MMRN1, GNPAT, SEC23IP, NBEAL2, HACD2, HOXC13, INTS8, ITSN2, CCDC28B, DOCK9, PIBF1, EEF1A2, HIGD2A, AICDA, ONECUT2, SNAP25, CHD1, DCUN1D2,
HOXC6, SC5D, STARD13, IZUMO4, IFI30, SLC30A5, EIF4G3, DUSP10, PJA2, ITSN1, PRPH, EIF2B2, FSTL3, PAPPA, PIEZO2, TNFAIP1, HES2, TCP11L1, DAG1, ARHGAP12, RNF11, IMMT, GPX3, MRPL34, ATP10A,
FAM114A2, NOAZFP, PRMT2IP, TNFSF4, VAMP7, P2RX3, SERTAD2, LRRC2, MEIS1, CUL3, PDGFB, TRIB3, PALLD, ARL6IP5, RGS9, MTR, APAF1, ARHGAP26, MAP4K5, ODAM, PTPN21, PREPL, AGMAT, PAIP1, PANK3,
SLC6A2

Decreased expression (254):
ADGRA3 MSRA DENND2D ENOSF1 ZNF835 IFNB1 TRAPPC9 KIAA0319L CCDC71 FCGRT PRSS16 CD63 GPRC5D CADPS2 TNMD KIR3DL1 CADM3-AS1 COLGALT2 RAB36 PPP1R17 SNU13 KPNA6 GPD1 OPHN1 CDCP1
DPY19L1P1 NFYC ACVR2B-AS1 PTPN18 FHIT S100A6 RNASET2 QSOX1 SFRP1 TGFA CPED1 FRAS1 TXNRD3 NMU ZER1 TJAP1 PLBD1 FAM90A1 BUD23 ADGRL3 RPL37 LITAF AGO1 STK32B CSNK1E
PRAME DCTN5 CLN8 C6orf47 PYHIN1 DDX27 METTL9 HAO2 TRMT2B EPCAM ATP8B4 SLC22A6 LIPF KRT15 TRIM44 RHPN1-AS1 TREML2 PRR13 ABHD14A PGLYRP1 USP14 KLF2 COL4A5 RNASE1 ACO1
ERGIC3 G6PC3 KCNJ10 FRK UBE2L3 CUL9 THNSL2 TCN2 NDRG2 GGTLC1 SFI1 EGLN1 MYL6 CA4 PCDHGA9 FCGBP EDN3 CSN1S1 STC1 MS4A3 YIPF2 RPRM TMEM63A TNPO3 MEFV
FLRT1 MT1F HPCAL1 B3GALT5 KCNJ16 KCTD14 F3 SPINK4 SOCS6 EEF1A1 SLC5A2 CBLIF ATP4B GGT1 ZDHHC4 OLIG2 ZNF280A EML3 SCNN1B USP2 RTL8A RNF125 CPQ CEACAM8 LILRB5
ADAT1 PVT1 B3GALT4 PTN BPI ADTRP RPS11 GPR37 GLB1L2 FAM149A GABRP CNMD P3H2 CD209 SLC7A10 CST7 KCNJ6 KRT5 NALF2 KRTAP5-8 PIMREG CXCR3 LTF AGK ZNF816
DYNLRB1 PTMA TP53TG1 IFNA7 PHIP DHDDS PLEKHB1 ARSB RASL10A SIDT1 CYP4F3 OTUB1 CLEC5A KRT32 CFD ZNF91 ADM2 DCLK2 GRIN2B RANBP3 PROM1 ECHDC2 ARHGEF4 TMBIM6 SMO
FAABTP PRKAR2A BSCL2 TMBIM4 PHLDB1 GSTT2 OR2B6 KLHL22 MT1M IFT122 NEO1 ZNF507 CLBA1 CCL23 B4GALT5 ZNF671 AP3S2 PPIEL SLC16A6 PDE3B TCTN2 CLCA4 SLC17A7 PIGQ CNTN2
CALML3 AQP3 CD8B SUN2 ANXA10 VPS35L BTRC BAIAP3 ZNF787 KIR2DL1 STK39 RAB27A MAP2K7 LALBA GMEB1 BARX1 BCAN ZNF76 DEFA4 TNFRSF1A IRX4 SCAMP2 SLC13A3 ATP6V0E2 HIP1R
CISD1 PCCA S100B ZNF629 CITED1 TBC1D30 CRYBB1 ATP13A1 MAPRE1 S100A12 SMAGP GPRC5B ZBTB16 NUP107 TXLNA TMEM158 STAT3 CBLN1 TAPBPL CALB2 IFNA4 SH3GL2 ECE2 KCNE2 CLEC4M
SPATA2 NPRL3 CCND3 CAMK1
